# Irilin-A

Organism: Homo sapiens
Source: Enrichr library LINCS L1000 Chem Pert Consensus Sigs
Set type: genes differentially expressed after treatment with a drug or compound
Resource: https://maayanlab.cloud/sigcom-lincs/#/Download

Up-regulated or higher (248):
CXCL6, PTK2, INPP5A, TRIB1, MTCL1, CDK1, SPTBN1, RFC5, ADIRF, TSPAN7, PRTN3, GYS1, RTN2, ST6GAL1, ZNF318, MRPL19, KRT17, PGBD5, JCHAIN, UST, KANK1, SEMA3F, NID1, DIXDC1, PPP1R3C,
PBX3, ACKR1, ZNF189, ELMO1, MNAT1, KLK6, SLC75A1, ADAMTS1, RNF128, CD70, IRF4, TMT1A, IDH2, IPO13, CYP4B1, PLAC8, MAGEB2, IRF8, EPN2, NPRL2, PEA15, PHLPP1, FEZ1, MT1G, HSPB8,
NTRK2, PKMYT1, LIMA1, POLA2, DST, CDC42, KAZN, L1CAM, ASS1, FNBP1, PUDP, CXCL9, SLC24A3, ELANE, DCLK1, TBC1D12, NRCAM, DUSP5, FSD1, HBD, CLPB, EFNA1, ENOPH1, HNRNPA2B1, CAMK2N1,
RGS1, RAD23B, ACTG2, NFKB1, BACE1, RAP1GDS1, DNAJC1, HMBS, NFATC2IP, PMP2, TIAM1, GALNT14, KCND3, KRT13, UCK2, TNC, MTF2, DYNC1H1, TUBA4A, PPIF, MT1E, CDCP1, ASCL1, CTPS1, A2M,
FLT3, COMMD3, BACE2, STEAP3, APOD, EML2, HOMER3, CA12, ZNF365, GATM, HHEX, DUSP2, EPX, PRG2, CD40, FUT8, CDKN2C, RAB13, AGT, IFI16, MT1H, CLC, NETO2, VWA5A, NCBP1,
DCPS, TNFRSF21, MT1X, KCNN3, S100A8, CA9, TJP2, TDP1, ARMCX2, LYST, CISD1, NCAM1, DNAJA3, SORBS1, CANT1, PCCB, MT1F, CPB1, OSBPL1A, WDR7, MT1HL1, MT2A, CADM1, ACD, CNOT4,
NT5DC3, EIF4G1, ARMCX3, ZW10, SPOCK1, NACAD, CRYBG1, ME2, CSRP1, MXRA5, BTK, MS4A3, RAPGEF2, PRRC2C, CXCL13, ITGAV, ACOT7, EMC6, PTS, RCAN1, PALLD, BTG2, MKI67, TMOD1, RAPGEF5,
TDRD7, CPE, C3, CPA3, ENTPD1, HSPA8, REXO5, ASPA, CA2, OLIG2, GPRC5C, HGF, FOXA1, ZMYM2, C1QBP, ABL1, SNCAIP, FRYL, HBEGF, KCNMB1, HIRA, COL4A6, DOCK10, EIF5, TBX3,
SRGN, ACAT1, BAZ1A, GNA11, FBLN1, TNFRSF17, EXOSC4, BCL11A, KMT2A, MRPS16, SPR, PLAU, AGPAT5, BID, SIK1, SYNGR3, BIK, DNAJC6, NES, RRP8, LPCAT4, CNN1, STMN4, DSG2, ARHGAP32,
TEX10, LMO4, CORO1C, PLAT, CHD7, USP9X, TNFAIP8, UCP2, ZBED2, PDE2A, BASP1, SYNCRIP, TRIM14, LMO2, UBE3C, NRIP1, CD320, DEFB1, MAP4K4, MAPT, DNAJB1, FCHSD2, NACC2

Down-regulated or lower (246):
VLDLR, GPC4, CEMIP, CAPNS1, PDGFD, PAQR3, LDHB, IGFBP4, NFATC3, RCN1, IFI6, OAS2, CCN1, PPP2R5E, TRAT1, CD14, DKK1, LIN28A, STEAP1, HMOX1, WT1, USP18, PTX3, XAF1, PTH2R,
HMGCS1, TNFSF10, CYB5B, IFI44, PKP2, OAS1, SH3BGRL3, TSPAN4, CD59, POLR2L, PHYH, NEU1, CXCL14, HLA-B, EPYC, COMP, CLTA, AKAP8L, TOX, LGALS1, GABARAPL1, GALNT10, NPIPB3, SRD5A1, NRN1,
CEACAM1, RCBTB2, THBS1, JUND, PRKD1, BPHL, FADS1, SLCO1B3, MLF1, PPBP, HLA-A, CEACAM6, PNMA2, SCML1, EPHX1, LGR5, RCBTB1, NECTIN3, PLS3, SAT1, ADGRG2, SCGB2A1, LSS, CYP1B1, ERG28,
ADH5, CD36, CTSA, PRKDC, CLEC7A, AQP9, EHF, CLIC1, SPAG16, DSP, ALDH1A1, ENPP4, GSTA4, LYN, COL11A1, RBMS1, APOBEC3A, CRIP1, HERC5, IFITM1, GIMAP4, DLK1, BSG, BAG6, TWIST1,
GNS, LEPROT, CLGN, DDAH2, FADS2, BCL11B, COL4A3, BCAT1, FCN1, SQSTM1, OASL, S100A10, TGFB1, FZD7, RGS4, GNAS, COL1A2, MX1, PHF11, RBM3, PECR, RASGRP1, FCGRT, PERP, BRD4,
FZD5, DRC9, ADGRF5, IKZF1, EIF2AK1, SPINT2, CLDN3, SCD5, MXRA7, ZFP36L1, GLO1, FSTL1, TLR4, NQO2, SMARCA1, PCK1, WDTC1, RUBCNL, EMX2, TMC5, HOXC6, NUPR1, CSRP2, TXNDC9, SERPINA1,
UFM1, LRRC15, VTCN1, FST, WIF1, TNNC1, DHCR24, TUBB2A, CD46, TM4SF20, ESD, ANXA1, RPL36, SLC12A7, ITM2B, ITGAM, ELOVL5, C5AR1, GLS, CYP26B1, IGF2BP3, POR, NINL, ACSL5, PCDH9,
DHCR7, CCR1, MYBPC1, AKAP7, TMEM47, SLC7A7, GABRA5, STXBP2, CCL8, GABRP, PLAAT4, EIF1, PEG3, CXADR, SLC22A3, IFT57, PLBD1, MERTK, CD96, GNG11, MSX1, CEBPG, CLIC5, MTCH1, CCK,
ENPP1, MSMO1, FGG, GNLY, PCCA, FYB1, CDH17, SCGB2A2, CST1, CCDC92, POSTN, AKR1C3, HLA-C, HLA-F, LPAR6, APOBEC3G, HPGD, FMOD, GDF15, MAP1LC3B, TMEM14B, LCK, LAMB1, PYCARD, TSPAN8,
AUTS2, SCD, VIM, GRN, LGSN, TPM4, CAST, GPC3, HEY2, RSAD2, GJA1, LRRFIP1, S100A12, COL10A1, GSTP1, SYT1, VPS28, IFIT1, SOAT1, PLXNB2, ALDH2
